Set: Hypothalamic Reprogramming Sperm Microrna GSE73574 1
Species: Mus musculus
Database: Enrichr library RNAseq Automatic GEO Signatures Mouse
Study: GSE73574
Set type: genes differentially expressed between conditions of a GEO RNA-seq study

Up-regulated or higher (250):
1700008O03Rik Ablim2 AC149090.1 AC152063.15 Acin1 Acrbp Adam15 Adamts10 Adcy4 Akap8l Als2cl Ampd2 Anks6 Aoc2 Arhgap33 Arhgap4 Arhgef1 Arhgef40 Arrdc1 Atg2a Atosb Atp13a1 Atxn2l AW822252 B3gnt8
Bicdl1 Bmal2 Bmp1 Brat1 Brms1 Cacna1h Capn15 Carmil3 Cars2 Cc2d1a Ccdc22 Ccnb2 Celsr3 Cenatac Cep250 Cfap410 Chek1 Chkb Chpf2 Clasrp Clcn2 Clec12a Cnot12 Cnot3 Col16a1
Col27a1 Col4a2 Col5a1 Coq8b Csf2ra Cspg4 Ctrl Cyren Cyth1 D930048N14Rik Dbn1 Dcaf15 Dennd6b Dgat1 Dhx34 Dmpk Dnm2 Dock6 Dolpp1 Dot1l Dpysl4 Dus3l Dusp11 E4f1 Egfl8
Eln Ercc2 Erdr1x Faap100 Farsa Fbrs Fbxl12 Fcho1 Fdxr Foxred1 Frey1 Fuz Fxyd5 Gigyf1 Gipr Gja4 Gkn3 Gm2237 Gm38356 Gm7972 Gm8956 Gmip Gramd1a H2-Q7 Haus5
Hdac7 Hdhd5 Hps1 Hps4 Hspb1 Ifrd2 Igf2 Inha Irf3 Itga11 Josd2 Kdm6b Klc4 Kmt2d Kmt5c Knl1 L3mbtl1 Leng8 Tbx1 Lmtk3 Lrrc45 Lrwd1 Ltbp4 Mamdc4 Map2k3
Mapk7 Mast1 Matk Mau2 Lpcat4 Mcf2l Mettl17 Mettl25b Mfap2 Mmp19 Mterf1b Mtg2 Muc3a Mutyh Myo9b Nbeal2 Nckap5l Nherf2 Myc Nos3 Nradd Nsun5 Ocel1 Ovgp1 Pabpn1
Pank4 Pcnx3 Pcsk7 Pdlim7 Pdss1 Perm1 Phf1 Phf21a Pkdcc Pla2g4b Plec Plekhh2 Plekhn1 Plod3 Pnkp Pnpla3 Podn Polq Ppp1r12c Prrc2a Ptger1 Pxn Rab37 Rabep2 Rbm10
Rcor2 Rdh9 Rgl2 Rgl3 Ring1 Rnf207 Rnf215 Rnpepl1 RP23-281F13.1 Rpl27rt Rrp9 Rslcan18 Rtbdn Safb Sart1 Scrib Sema6c Sfi1 Sh2d4a Sh3gl1 Shc2 Shfl Shisa7 Sirt7 Skint4
Slc16a11 Slc22a21 Slc2a8 Slc44a2 Slc75a1 Slc9a5 Snrnp70 Snx11 Sox12 Spaca6 Speg Spns1 Sptbn4 Srrm2 Srrm3 Srsf9 Strada Taf1c Tars2 Tbkbp1 Tgfb1i1 Tjap1 Tle2 Tm6sf2 Tmc4
Tmem145 Tmem181a Tmem201 Tmem94 Trabd Traf7 Trmu Tspoap1 Tyk2 U2af1l4 Ubp1 Ushbp1 Vars1 Vps9d1 Vwa5b2 Wdr97 Wnk4 Xntrpc Zbtb17 Zcchc8 Zfhx2 Zfp57 Zfp653 Zfp692 Zfp821

Down-regulated or lower (250):
4930519F16Rik, 5730455P16Rik, Aasdhppt, Abce1, AC139131.1, Acbd5, Acyp2, Adk, Aggf1, Agpat5, Ahcyl1, Aif1, Aldh6a1, Alg10, Ankrd13c, Aqp4, Arhgap5, Asf1a, B3galt2, Bmpr1a, Btbd8, Bzw1, C1galt1, Cab39, Casd1,
Ccdc126, Ccdc148, Ccdc47, Ccng1, Cdh18, Cdkn2aip, Cep126, Cep85l, Cetn2, Cfap263, Chpt1, Cmpk2, Coa5, Cops2, Crbn, Csde1, Cse1l, Csnk1g3, Ctss, Cul3, Cul4b, D5Ertd579e, Dars1, Dck, Ddx3x,
Dnaaf6, Dnajc15, Dr1, Drc8, Dynlt3, Eif1a, Eif4g2, Eif5a2, Enpp4, Erc2, Etfa, Eva1a, Fam91a1, Fastkd3, Fbxl21, Fbxo30, Fcgr3, Fem1b, Fgf2, Fundc1, Galnt1, Gdap1, Ghitm, Gjb6, Glo1,
Glud1, Gm13410, Gm14117, Gm16425, GM20425, Gm20541, Gm2223, Gm5141, Gm9531, Gm9762, Gmfb, Gnpda2, Gstcd, Gulp1, Hapstr1, Haus2, Hccs, Hexb, Hibch, Hif1a, Hsp90aa1, Idi1, Idi1-ps1, Ifih1, Ifit1,
Jak1, Kif11, Klhl15, Lamp2, Lancl2, Dld, Lin54, Lpar4, Lypla1, Manea, Matr3, Mfap1a, Mgst1, Mkks, Mmgt1, Mmut, Mrpl35, Mrpl50, mt-Co1, mt-Nd5, Mturn, Nadk2, Nanp, Napb, Nckap1,
Nek4, Nsmce2, Nsun3, Ntm, Nudt4, Nus1, Nxpe3, Nxt2, Ostm1, Otud6b, Paics, Pals2, Pank3, Pde12, Pdha1, Pdik1l, Pdlim5, Peli2, Pibf1, Pip4p2, Pla2g7, Pm20d2, Pnpla8, Polr1f, Ppm1b,
Ppm1l, Ppp1r3c, Ppp4r2, Prrg4, Pum2, Rab11a, Rab1a, Ranbp6, Rbm18, Rbm46, Rin2, Rnf11, Rnf146, Rnf19a, Rnf6, Rprd1a, Rps7, Rragd, Sack1b, Satb1, Sc5d, Scoc, Sdcbp, Selenot, Sema3e,
Serinc1, Shh, Shoc2, Slc25a16, Slc25a46, Slc30a9, Slc35a5, Slc9a6, Smc6, Snx25, Sorbs1, Sowahc, Sp3, Spag16, Sparcl1, Sppl2a, Spryd7, Stag2, Stard4, Stat1, Rp2, Stmnd1, Styx, Sub1, Sucla2,
Suclg2, Sugt1, Syt10, Tbc1d12, Tceal8, Me1, Tdrkh, Tent5c, Tgfbr1, Thsd7b, Tm9sf3, Tmed7, Tmem106b, Tmem168, Tmem232, Tmem47, Tmf1, Tnks2, Trim23, Trim37, Trmt10c, Twf1, Ube2v2, Uhmk1, Uox,
Usp32, Ust, Vamp7, Wdpcp, Wdr49, Zbtb10, Zbtb33, Zbtb6, Zc3h12c, Zc3h14, Zfp110, Zfp189, Zfp24, Zfp27, Zfp354c, Zfp367, Zfp422, Zfp719, Zfp748, Zfp763, Zfp869, Zfp874a, Zfp955a, Zhx1, Zpbp2
